Gene list: GSE202434,GSE202438 6 V 1 TALAZOPARIB HUMAN
Species: Homo sapiens
Database: Enrichr library RummaGEO DrugPerturbations 2025
Study: GSE202434, GSE202438
Set type: genes differentially expressed after treatment with a drug or compound
Resource: https://rummageo.com/

Up-regulated or higher (1734):
CLVS2, TRAF1, WDR44, ITPRID2, MTMR10, TCP11L1, CLTA, DNM1, AAK1, GOLGA8A, ANO6, UBR4, ADPRH, FSBP, C1orf198, RAP1B, LTBP1, ATAT1, CARD18, TEAD1, HMGB2, RPL38, ADGRG1, CAPN5, STEAP3,
SEMA3C, HOXB5, SPECC1, MFSD11, SOX21, DBR1, SUPT3H, VCF1, STXBP5, RTN4, ANGPTL4, DENND5B, SPINT1, CA8, ATM, ANKRD44, IMMT, NDUFAF8, PSMG3, IGF2BP1, GOLGA6L9, PGBD1, TNFAIP2, PLAU, TAF4B,
KCNIP3, CDK5RAP3, TIPARP, C12orf75, INHBB, SOWAHC, CTSV, UGDH, SARM1, DNAAF9, MAP3K2, SERPINE1, RNF181, RFFL, DMPK, RTBDN, DAPK2, SLC66A3, ZCCHC2, SAMD4B, HEG1, CRACR2B, TIMM50, MVB12B, TSC22D2,
OAT, CDC40, NFKBIA, SMIM10, SSPN, PEG10, ELOVL5, SLC25A21, DBI, MIDEAS, TFR2, TP53BP1, NT5DC1, SLC39A6, PLCXD1, BIRC3, LGALS3, GOLGA8N, CSGALNACT1, DTX3, ZBTB24, HPCAL1, SPAG5, HYKK, MAPK11,
ARL6IP6, ZNF609, TSHZ3, MLXIP, OS9, RESF1, HIP1, ASRGL1, ZBTB42, PPP6R3, PLEKHG1, VPS54, CPQ, LAYN, BCL2L11, MOCS1, NEMP1, PPP3R1, VPS37B, BLVRA, COL11A1, B3GNT5, CADPS2, CENPVL3, CBL,
ARID1B, DNMBP, DHCR24, MCM9, TP53I3, SNX14, WSB2, PWWP3A, MICAL2, KL, PCDHGA5, PTPRK, SFMBT2, WNT7B, SEMA4B, ATP2C1, ZNF639, TSPAN5, RNF38, SEMA4C, GADD45G, ARPC3, CIMAP3, FANK1, STBD1,
RHOBTB3, NUS1, AHCYL1, RDH13, SH2B3, RNF111, ARAP2, FBXO27, SEPTIN10, SH3PXD2B, STK26, HS2ST1, FAM168A, LRP5, ATP13A3, PDE8A, DHX32, VWDE, UBP1, FOXL2NB, KCNB1, WWTR1, TBC1D12, CSRNP2, KLHL27,
RPRML, GCN1, AGAP1, EPS8, UXS1, DGAT2, C10orf90, KIFC2, SMARCC2, MTG1, F12, CXXC5, ERO1A, DDAH2, ANKRD13A, DISP1, TUBB6, KIF23, BMF, TBX2, NRP1, RPS26, ZBTB38, MSH2, USP43,
DYRK1A, TFAP2A, ELL2, SNF8, GLIS1, LPIN1, IL27RA, SQSTM1, NUP107, ZNF570, FAT1, IGFLR1, MUSK, DYNLT2B, TRAFD1, TNK1, DCBLD1, ITGB5, PIM2, GOLM1, DBNDD1, DZIP3, UBASH3B, OST4, NEK8,
NXPH2, TMEM41A, PIGG, LPIN2, TUFT1, SSX2IP, WDR33, RIC3, GATA2, MEIS3, ZNF316, SENP1, CYS1, OSBPL10, ZNF85, BMERB1, PITPNC1, DYNC1H1, TNS3, TLE3, DHX37, NFYA, CEP170B, COMMD2, TAF11,
RANBP2, ARHGAP26, FERMT2, ACOX1, RBFA, GNAZ, TMEM63B, SYT1, POLR2D, PRIM2, WBP1L, PRR13, HOXD3, MAT2A, CP, DIRAS1, PXDN, COL26A1, NR2F6, ELFN2, ZNF813, ZNF426, VPS35L, CCDC167, VMA21,
PAPSS2, UTP6, PPM1H, SLN, CDK19, CDK20, ERBIN, SGCB, PDCD5, TBP, TMCC1, PDCD2L, TCF7, PRSS12, NRARP, LONRF2, FOXK1, STIM1, PCDHB11, CIP2A, MAN2B2, SCUBE3, RGS20, CACNA1D, PABIR2,
BAIAP2, C2CD3, BAHCC1, RPF2, LMTK2, LSM14A, PADI2, GNAO1, RPS10, ZNF680, SPATA31F1, ARHGEF28, CBX1, MAP1B, SLC37A3, STARD9, GUCY1A2, EEIG1, HEXB, IFNGR2, ERVK3-1, FGD6, TIPE3, COL1A1, GPBP1,
ZFAND4, ZNF805, CNDP2, RNF207, LPAR2, KRT19, GJB6, SMURF1, GCNT2, PTPN3, HAPSTR1, ERG28, PLPPR3, MAP7D3, RBPMS2, PRG2, CRYBG1, FIGNL1, MICALL2, CHSY1, VASN, NALCN, GEMIN4, UBE2R2, RELB,
ARID5A, DHFR, GMNN, MOSPD1, GNG5, TENT5B, WDR1, ZNF43, ZNF354C, ULK2, CREBZF, DHRS12, NXN, FILIP1L, SPAG9, SSH1, PSMD11, CTAGE8, TIAM2, WFS1, DMXL2, SMIM32, SERF2, NDST2, ZNF106,
TMEM106B, EXOC7, ZBTB9, YWHAQ, SNURF, KAT7, ZNF879, TMEM26, TENT5C, RASSF3, ZDHHC4, ITIH3, VAX1, PSME4, CDK7, RORA, CPA4, NKD2, SMAD7, SCO2, EIF5, CHFR, LSR, JAZF1, CDKN2AIP,
ZWILCH, RSPO1, ZFP90, TMPRSS2, CLDN4, FAM241B, ATP5MG, FARP1, GARRE1, GDF15, PLXND1, RNF216, SDK1, KIAA1549, CORO2B, NCK2, CTR9, GSE1, RGS17, FOXK2, CDAN1, TRRAP, HOXB7, UBTD2, TCF12,
TANC2, AMMECR1L, CD109, LGALS8, JMJD6, ADGRG6, CGAS, SCN8A, MFN1, CHST3, COX17, HOXB8, RHOB, ERLIN1, PPL, ZNF780A, HRK, LLGL1, PCYT1A, SEMA3D, RAP1GAP2, DYNLT1, NDUFB4, ZNF329, CDV3,
ARHGEF6, CUL7, CCDC88A, CMTM4, EIF3J, ARHGAP17, ZNF100, GADD45A, QTRT2, MMP7, HFE, TSPYL5, CDC42EP1, EP400, UBE2Z, PXDC1, PGGHG, ZNF217, SIPA1L2, FUCA2, MRC2, C11orf24, ABCA3, STAT5B, SARS2,
SVIL, ITGA5, SERPINB1, RBP7, CCDC137, MALL, GMFB, PLAAT1, IL17REL, SEL1L, QTGAL, TADA3, RAP2C, DKC1, SYNGR2, ARF3, GSTM2, GNS, UBE2D4, PLXNA3, NOTCH2, DPY19L1, ATG5, STRA6, AK4,
CD83, VEGFA, ICAM1, TMEM51, SIN3A, TIMELESS, VRK2, DGKD, DDIT3, RIPOR3, CSF1, RHPN2, ZNF84, C6orf89, CCDC50, SPOCK1, STAMBPL1, EDRF1, ZG16B, RYBP, DENND2B, TUBD1, PRKACB, EDARADD, SPARC,
WNT5B, ITPKA, MYPN, ZNF569, MAN2A2, ZNF587, CENPX, TRIM6-TRIM34, ALMS1, STK38, ICOSLG, WDCP, KPNB1, MACROH2A2, STAMBP, VAMP8, TRIM47, PTX3, PTPRH, ANXA4, EIF3K, CEBPG, OTUB2, CXADR, CLIC1,
CCNJL, KRT15, BCORL1, SLC12A7, CHPT1, FADS2, POC5, TGFBI, CRAMP1, ABHD15, SPINT2, NPLOC4, MSRB3, TAOK1, VWA1, PLA2G12A, FNDC3B, GTF2IRD1, GCA, CCL2, TMEM254, SERPINB6, PSMC3IP, LRRC1, MICB,
ZNF749, PBX4, ZNF641, CRTAC1, FAM168B, HSP90AB1, GOPC, ECHDC3, ANAPC13, UNK, MBOAT1, SYNE2, COIL, CRABP2, SMPD2, PDE5A, TRPA1, CD2AP, LARP6, FBXO17, GLIPR1, CD44, PSENEN, CEP83, FAABTP,
TMEM14A, CGN, NUDCD3, EGFR, RNF213, ZNF761, AP4M1, MYLK, GJB2, PLEKHA5, HECTD4, SEC31B, TCEAL1, VPS18, C8orf88, CTXN1, SCYL2, PAK4, IL17RB, FMNL1, MAGI2, DIP2B, ANKLE2, GATA5, FTO,
ZNF850, TFDP2, OLFM2, SLC45A1, DNAH5, NAV2, SAMD4A, INTS15, MELK, BICRAL, MYL9, PREX1, GPRIN1, KCTD11, DAZAP2, TP53TG3F, EGFLAM, ATXN1, WDR6, ANPEP, KRT80, RNF169, ZNF548, UBE4A, ZKSCAN2,
FBXO22, BRPF3, PAX2, POLR1E, KIFC1, TYMS, PRKAA2, HOXB2, TJP2, ITPR3, CYFIP1, GRAMD1C, TRMT11, BAZ2A, DUSP12, MAP4K3, GAB3, KCMF1, CMC4, PEX7, LRCH3, STX7, ZUP1, PON2, GDE1,
LYRM2, ATP5ME, TRIM27, AFAP1, C2orf68, MARCHF6, MLLT11, FNBP1, SPPL2A, MAP3K14, FAM222B, ZNF254, IGSF3, USP34, DYRK1B, OPN3, UBE2E1, BPGM, BICD1, AXL, NPTXR, ZBED5, CYSTM1, MORF4L1, PCDHA12,
NFKBIE, PFKFB4, GNA12, ZSCAN9, ASAP2, FAM169A, MARCHF8, TAPBP, PSMC4, ELMOD1, TNNC1, CCDC74B, SUSD3, LSG1, BUD13, RAB39A, CERS4, VPS8, EIF4G1, COMP, PTK7, NAV1, ITGB1, RIPPLY2, CXCL8,
ZSWIM8, RIPK1, TPCN1, ORMDL3, SLC38A10, TXNL4A, PRKAG2, DTNB, EIF4A3, HMG20A, JPT1, HAPLN3, GAREM2, PALM3, MRPS34, HOMER2, CREBBP, UBAP2, KPNA1, SEZ6L2, E2F3, MED29, MIER3, SYCP2, SPDL1,
GDAP1, NAA50, RAB7A, SPRED2, TXLNA, ELOB, NETO2, HOXC9, RRM2, RYK, EFHD1, IRF2BPL, KLHL5, MEPCE, LRRC28, TTC31, TBX1, SIRT7, DDX23, DDIT4, DRC10, ARL4C, ZDHHC23, CYP1B1, B3GNT6,
SORL1, PSTK, IL1R1, SLC22A17, OAZ2, SLC16A3, UNC119, GPRIN2, CHDH, CHGB, KLHL14, SH3KBP1, GTF2H5, USP12, CHST10, EEPD1, TFPI, ID2, ENC1, RTTN, TRNP1, CDIP1, PIEZO2, IGF1R, TM4SF1,
GPRC5A, ARHGAP32, RASD2, PABPC1, CITED4, ALOX15, NR2F2, TBPL1, NPAS2, FOXD1, SMIM14, NOCT, INSYN2B, TNFRSF1B, BNIP3, TP53BP2, FBXO32, PBX2, CDK2AP1, CHRNA5, MEST, APLP1, KREMEN2, TBC1D20, OCRL,
ACD, ERAL1, GLCE, ANTXR1, ARID1A, SOBP, ZNF215, IRF1, ZNF229, UBA2, TLCD5, KCNQ2, GLIS3, CAPNS1, KCNQ1, FAM110B, STAT3, ACHE, ADGRA3, WDR27, ZNF121, HOXB3, LRRC8B, TJP1, FOXL2,
SYNM, PLEKHG4, SVIP, GPATCH2L, PLOD2, AXIN1, ACAD11, TMEM62, ATP8B3, KCTD20, FIZ1, ERC1, FBXO10, MBD4, LINGO1, SEMA4F, ASCC1, VPS39, BMP5, PCDHAC2, MCOLN2, HIP1R, TBC1D8, SOCS2, TTLL7,
DPY19L2, SMIM3, ARF6, ACP7, WTAP, ACVR1B, KMT2A, STC2, CREB3L4, MRTFB, TNIP2, BIRC2, TMEM41B, TPD52, CLDN12, PRRC2A, NUDT14, TLCD1, GPATCH1, HOXC11, TNNT1, THAP10, FAM120B, ZNF195, EMC1,
ZNF302, CPEB4, POFUT2, AFAP1L2, HOXB6, H6PD, GNE, C1orf52, SBNO1, FBXO25, QPRT, RASEF, PEAK1, HMGN4, CCNL2, ZNF875, BRSK2, EML4, RET, FBXO36, GTF3C6, PRTG, SLC30A1, TSEN34, MMD,
IL13RA1, SIPA1L1, HOXC10, HMOX1, PPP3CA, CBX5, EPAS1, RHOF, UACA, EPS8L2, ANKRD27, MMS22L, FOSL2, CAPN12, SDF2, HERC2, ZNF697, SOCS6, PHC1, SUGP2, PPP2R2C, FZR1, ZDHHC13, MLF1, HYLS1,
ZNF518B, LLGL2, HPS3, CEND1, ILF3, EHD4, CRYBG2, SYNGAP1, PRSS23, AMN1, GLIS2, TMEM44, CEP85, LONP1, ZNF607, RAB3IP, RBM4, MAPK12, PGM1, ELOA, LIFR, LANCL1, CHMP4C, KHDRBS3, ECH1,
SUSD5, TUBB2B, RNASE1, NT5C3B, DNAJC9, TRIO, ATOH8, SLPI, CCNDBP1, CNBP, SMAD2, EMB, SNRNP200, ADA, PVR, CDC42BPB, EMILIN2, FANCI, PRKAB1, PSEN2, SEC14L1, TMPRSS4, ZMAT1, CTBS, GRK3,
NINL, TMEM144, C13orf46, ZFP36, DOP1B, PDK2, CD59, CLSTN1, RPP21, NFKBIB, UBE2G1, SNX10, ST20-MTHFS, DLX6, SLC35F5, ABCC3, HOXC8, SC5D, PCSK1N, F8, PRRT2, PRKCD, CEP97, PIAS1, MRM2,
CLDN7, TRIM41, NF2, HOXB4, BLMH, RASAL2, TMLHE, ZBTB5, VCL, SATB2, TCEAL6, CX3CL1, CHST2, SNRPN, AFDN, TRIM66, ROBO1, ANP32A, HECW2, TMT1B, PSME2, ADAMTS15, KIF21A, TTPAL, YEATS2,
LIMS1, FLCN, SLC9A7, POLR2J, PPCS, CD164, POTEE, ADRA1B, CYB5R2, NCEH1, MED13L, RAB3GAP1, KCNK6, KIF3C, SQOR, GGA3, DNAJC15, LPCAT2, SLC15A4, ZNF780B, EPB41L2, KDM5B, IQGAP1, CCDC150, MCTP1,
SETD1B, LMTK1, MXRA8, ANAPC16, IGF2BP2, RTKN2, AVL9, POGLUT1, ZNF571, SDC4, THSD4, MREG, PF4V1, ARRB1, HAP1, MAGEH1, MC1R, CASP3, IGFBPL1, ZNHIT6, ARPP19, HNF4G, WDR76, SLC6A8, ZNF267,
SLC16A2, LATS1, CALCOCO2, PCSK6, FOXS1, FYTTD1, PPARG, PERP, LMTK3, KPNA5, WIPF2, CLASP1, SPTAN1, IGFBP7, PPP1R11, PTPRS, STX3, ZNF236, SLC4A8, GALNT2, MSI2, KSR1, GPRASP1, RAB5B, NAB2,
EOLA2, VILL, LOC102724428, HMCES, CABYR, GALP, RGS9BP, F2RL1, ABCF1, PRDM8, ZNF559, SH3BP4, TMEM185B, CCND1, NPTX1, SPRING1, COL6A2, PARP16, KCTD7, CRELD1, LIPG, ASIC2, NEK10, POLH, SIRT2,
BHLHE41, SLC25A43, SOS1, GOLGA8B, TUBB3, PSMD8, ATP8B1, ZNF664, BLTP2, TGOLN2, TOMM5, DOCK1, FHL2, SMIM13, TRAF3, INTS2, MAGED4, C2orf76, ARL16, OR2A42, LXN, FAAP100, TMEM181, P3H2, BEX3,
PRPS1L1, HOXC12, PHTF2, ELFN1, ERRFI1, DNAJB6, CDC6, MED13, NXPE3, TNFAIP3, SERINC1, USP22, AHDC1, RAB23, CA4, SEPTIN9, PPP1R14A, AP2B1, RING1, FBXO2, ZNF736, MICAL1, EID1, COTL1, MARVELD2,
ATF3, NT5DC3, TTYH3, TPM1, TLK2, POLR2A, NKAIN2, RNF141, SFTPA2, AKT3, ARHGEF5, WASF1, PLCH2, NABP1, TRAK1, NEU3, GDI1, PHRF1, TNFSF12, TRIM21, TUB, ATP11B, MB, CTPS1, CHST15,
SPRY4, WNT10B, BASP1, NFATC1, MAPK1IP1L, KCTD2, ENAH, ID4, HMGCR, HMGB3, MTM1, MYADM, TIAM1, LAGE3, IL18BP, SLC30A4, SOX4, RDX, FAM228B, NOMO3, MSL1, ITGAV, ADAM17, JUP, CFAP97,
TSPAN18, PLEKHG4B, KRT10, HNRNPL, KRT7, ANKRD40, B4GALT4, GSTT1, RNF135, ZNF708, S100A6, CLDN10, CANT1, WEE1, ERO1B, MEA1, PARP6, PANX1, FSD1, FANCG, MAP3K4, KIF13A, CYP26C1, PDE10A, KLHL4,
GNB4, SHC2, MUC16, PAF1, PLAGL2, TRPV1, EPCAM, WWC1, SNPH, CORO6, ATP7A, TMC6, ABLIM3, C1QTNF1, PKDCC, WDHD1, E2F6, EPHB2, JUN, TNFRSF11A, TOPBP1, SGPL1, FZD7, WASF3, EPB41L5,
CXCL1, MAP3K10, U2AF2, YKT6, BCOR, NPR2, HOXB9, CDH15, NFE2L3, TMEM156, ZNF681, C6orf120, DEPDC1B, GRIN2A, NAGK, ZNF239, VMA12, BEND6, HIPK2, GSTM3, ZFAND3, RASL11A, ZNF829, SPATA6, NHLRC2,
SLC35F2, SNX11, TPBG, RCAN3, DIAPH2, ACTN1, BTNL9, THNSL2, APOC1, FAM219B, LSM2, SLC39A7, MOB1A, SUMO2, BUB1, CD24, MUC1, KRT18, CCDC107, CYP26B1, CELF1, ARHGEF12, PTP4A3, GALNT15, TP53I11,
SSH3, OGFRL1, ZNF546, MLH3, BANK1, EVC, GPRC5C, KIAA0319L, USP48, JAK1, ZNF365, CD99L2, MYO5A, PFN2, TULP4, CHEK2, FBXL16, RMND5A, LIF, AAMDC, ADM, HIF1AN, GIGYF1, EML1, ARHGAP42,
DAXX, EPB41L4B, JCAD, RASGRF2, PARP8, CORO1C, VPS33A, ECEL1, PTRHD1, ZNF558, RHOG, CACHD1, C7orf57, FAIM, ARNT2, ARMC8, TBCEL, TTL, ZMAT3, MIOS, FAT4, SHTN1, NUP153, DZIP1, LYST,
USP3, CTDP1, PNMA1, DNAJB1, MAPRE3, UGGT1, TPST1, ARHGAP11A, LAMP2, MYEF2, FIGN, ENPP1, C6orf47, KLF10, PCNX4, RBM24, NUAK1, NIPA1, MCOLN3, TBX15, WIPF1, DDIAS, SPSB1, NPEPPS, OSTM1,
ABLIM1, CFAP418, UBE3A, SLX4, BAZ1B, CEP131, CCDC92, TSPAN13, CACNG8, MMP2, EID2B, RFC4, TAF15, ATP2A2, SPATS2L, DSCAM, TRPC1, SNX3, DRD1, TMEM9B, CACNG6, TIMM8A, OR2A7, PBX3, SLC8B1,
ZNF322, TICRR, WDR45B, ZNF462, CPEB1, MRPL41, TRPV2, SENP6, SULT4A1, TSTD1, DENND5A, MYO18A, GALNT11, SLC67A2, DOT1L, SLFN12, GRAMD4, CNKSR3, TGFB3, MTA3, SOX9, COPRS, SNX9, PTGES2, STAT5A,
AKIRIN2, HSPA1L, CSNK1D, NGRN, RAB6B, VSTM1, EPDR1, VEZT, AKTIP, ZFP82, ZDHHC14, PIP4K2C, JUND, NR5A2, MSANTD3, TLCD3A, SUZ12, HMGA2, NBDY, MRPL33, EID2, SNUPN, RAMAC, RERE, ALS2,
RNF103-CHMP3, STOM, CDK2, CHST14, ACOXL, MYH10, LOC102724560, TRIM65, FMNL2, GLRB, MAP4, PHF21B, AHR, EDC3, ABR, IL6ST, PRPF40B, CHMP6, MYSM1, KRR1, TBC1D22B, ALKBH5, LOC102724652, CFL2, NFE2L1,
CDK13, CEP70, PPFIA1, IAH1, EPHA5, ERV3-1, MYO6, UNG, IL31RA, TRIM59, MAP3K20, RAB11FIP1, CENPW, SEMA7A, MAP3K1, PGM2L1, OSBPL1A, SYT9, DHCR7, SLC7A10, MTRFR, RFX7, SMAP1, SUPT5H, ZNF582,
RTKN, RAB4B, RRP12, RAB31, GJA3, IL6R, ZNF525, CES1, PYCARD, CCDC57, RIMKLA, WNT10A, VWA7, BAIAP2L1, SRP14, ANTXR2, AKAP13, FRMD5, TSPYL1, TOMM6, ULK1, ATRN, SLFN13, SSTR2, SHH,
ATP9B, MYO1E, TUBA1A, NID1, TUBB2A, PRDM16, MTNAP1, WTIP, SLC29A1, ADGRL1, GJD3, KCNQ5, MAP2K3, CASC3, MATCAP2, ATP6V0A1, POLE4, NUP98, MMP16, LMAN2L, SMAD3, DUSP16, B4GALNT1, TBX3, HACD2,
F8A1, ATF5, ADNP2, NCBP2, SLC4A7, MYBL1, AGTR1, SOD2, VGLL4, TRPM7, CDCP1, DVL3, ZNF608, ATF7, ZNF407, TMEM248, PHLDA2, ZNF117, TXNRD3, CDH2, PRSS16, RRN3, AGBL2, AGPAT4, UNC5A,
SAP30, MB21D2, ANKRD52, CTTN, SEMA3A, ABCC4, AAGAB, TNFRSF21, OCLN, FKBP1A, WWC2, SLC29A4, SBF2, SLC26A2, CIB2, CCN2, MTMR1, PAPLN, CRY1, RPL7L1, BMP6, MICU3, NCAPG, GRHL2, VPS41,
YPEL5, SPTBN1, SRSF2, CUL9, SAYSD1, ASXL1, TMEM220, PIGX, GOLGA8O, CCNL1, ZNF331, CDCA5, CCDC32, ZNF146, ULK3, DNAJC14, RTL8B, BCL2A1, PTPRJ, STAC, KIF20B, IL11RA, PTPN21, RNF146, EEF1A2,
ZC3H12B, ACTL6A, C19orf12, WDR41, ADIPOR2, PNO1, CRIM1, SLC25A23, SRGAP1, VEZF1, PHF12, NAT9, SUPT6H, MDN1, ZNG1B, COQ10A, PM20D1, WNT3, ZNF429, TBCB, DYNLL2, RARA, TAF9, ANKRD18B, ANXA2,
FAM219A, PHLDA1, HUWE1, HEXA, PHKA1, AP3D1, IGF2R, UQCRFS1, DPY30, STK40, SNX27, BUB1B, DACT2, LRP11, DRC8, ZNF544, LANCL2, SLC41A2, BRD2, NME4, NFKB2, CENPO, PARD6B, PLBD2, XKR8,
PKN2, UPP1, TMEM14B, TAPBPL, POLR2I, SH3BP2, FOXC2, OLFML2A, SDHAF4

Down-regulated or lower (609):
FAR2, PRSS3, CCDC34, MIMS2, NAE1, NQO1, PDLIM5, H3-3B, HS3ST1, BCAT1, SMARCA4, DUSP12, RBBP7, RND3, C1D, TRIM14, CXCR4, NRG1, CYBRD1, IFI6, TP73, CARD6, NOB1, PRPF38B, XPO7,
NCAPG, PRPF4, G3BP1, FAM120A, SAMD9, EXOC6B, NDUFS2, INPP1, OAS1, CLMP, ERC2, ABITRAM, SLC37A1, RP1L1, ITGA6, MGAT4A, ESM1, LIMK2, HERC5, CEMIP, PRXL2A, SOX13, PRDX4, CACNB4, TLE1,
TP53RK, ATF4, GMPR, KLF5, MTX2, DOCK9, BIVM, GLYAT, SLC14A1, SEPHS1, NIP7, RPL23, CRTAP, EDEM2, PSAT1, INTS9, LDB2, SNX30, MTARC2, EFNB2, PYGL, CTNNBIP1, SH3PXD2A, GNA15, PSMD6,
CHCHD3, BDNF, TSC22D1, NMNAT2, NDUFS5, VAMP3, NIPAL3, MZT1, PFKFB2, ADIRF, PSMD7, PTPN1, SERPINB8, STC1, TOMM22, PLPP5, CLDN1, TMC7, MBOAT2, CALCRL, FKTN, PLPP6, OAS2, SELENOW, PJA1,
CPNE1, DDX27, PLCB1, ESD, YOD1, CDH6, WDR3, DNAJA2, PLPP3, ACSL3, PBK, OXSM, KITLG, TPD52L1, PALM2AKAP2, FZD4, BDH2, ATP5IF1, IVNS1ABP, MANSC1, PHLDB2, CNST, MMRN1, ARHGAP23, UBE2L3,
MRPS30, SNN, MIA3, TAB3, STN1, ALG5, AOPEP, UFD1, TXN2, CD9, LAP3, B4GALT5, HSPD1, EGFL7, RPL7A, ATP6V1G1, CCNH, REXO2, ZMYND8, VPS72, BLCAP, GM2A, PRPS2, RALGDS, DAAM1,
PPP2R2A, LYPD3, EBNA1BP2, DCTN6, KDSR, RBM18, KYAT1, NRCAM, FRMD4B, DENND2C, MANF, MDFIC, MGST2, PLEK2, PPP1R3D, PODXL, WRN, KCNJ2, PPP2CB, TARS1, XPR1, BDH1, AGMO, TUFM, FYN,
POLG2, ADAMTSL1, ARAP3, PSD3, CCT5, SACK1D, RPL27A, SMIM29, AP3M2, BACE1, TFPI2, KDELR2, SLIT2, SPRYD3, MAK16, GIMAP6, MCL1, SAAL1, GOT2, TPP2, RGS2, IFIT3, TOMM20, RBM39, TENT5A,
ATP8B2, ASS1, CNIH4, RPS25, STAU1, ARFGEF2, NDUFA12, YBX3, ITGA10, ELP3, SPATC1L, HLA-E, INPP4B, PTPN13, STK17A, CTPS2, ALDH3A2, CLEC1B, C1GALT1C1, MLKL, CUL4A, RPS11, PLAAT4, SLC6A6, UNC13A,
KCTD9, KCNN3, PLCG2, SURF4, ATP9A, MBTPS2, RSPO2, ETHE1, PARP4, NAMPT, HADH, PRELID3B, ZNF362, LUZP1, TSPAN6, WARS1, RAD18, DDX60, ELMO2, LPAR1, ARHGEF9, FGL2, PSMA1, TFAP2C, PALLD,
LMO7, OSTF1, FBXW2, SEC61B, STX6, H1-0, TTC28, MMUT, RAPGEF4, CDCA2, PSME3IP1, GABARAPL1, KANTR, KIAA0040, RAB27B, MPP3, ATP1B3, ADGRL2, HSDL2, GATA6, FSTL1, IL20RA, HNRNPA1, FBXW7, NFIA,
NDRG1, RPL35, VPS4A, SH3D19, COG6, FTSJ1, PLBD1, SARS1, SMARCA2, PHF5A, ADRB2, PSMG1, SLK, NDUFA6, SLC10A6, RIN2, EIF3E, NOP53, WIPI1, TNFSF18, EIF2S2, CMPK2, SERPINE2, GIMAP7, GOLPH3L,
OCIAD2, TPRG1L, SURF6, DRAM1, KLF4, PRDX2, PSMD5, KIAA1217, FGR, GPR161, RTF2, PABIR1, MEF2C, SLC25A30, CFDP1, CTNNA1, LARS1, OXA1L, AMOTL1, APOBEC3C, ACOT8, CTTNBP2NL, SLC38A4, LMO2, LOXL4,
SAR1B, DSG2, CHMP4B, NCOA3, CNOT7, CEP78, ATF7IP, IDH1, NEK7, NAAA, APOL3, PEDS1, TNFRSF11B, GCLM, GPALPP1, AGPAT5, TMEM168, ATP5PB, AURKA, MPZL1, APOL2, IL18, CEP41, HERPUD1, EIF2S3,
MIPEP, PTHLH, CDK5RAP1, FAM50B, KLF3, ARPC5, BIN3, SLC25A37, SASH1, TFB2M, TPST2, ANKH, TSPAN2, PMAIP1, ATP5F1E, ZEB1, PDK3, FBXO7, COX7B, NCF2, AK3, PTPRU, CBR1, RB1, ASAH1,
PLAA, SAMM50, PTGES, GRB10, EXOSC8, SLC45A4, NKIRAS2, SLC31A1, ANXA1, GOLGA7, PLEKHG5, TRIM22, SNAI2, PLXNA2, DAB2, METAP2, IFIT2, GORASP2, PMP22, HEY1, FOXO1, CIBAR1, RPS6, LAMA4, MED30,
BET1, CDKN2B, TNFRSF25, CAPN2, NDUFB9, MTAP, SAMD9L, SH2D4A, DPCD, COL12A1, SLC20A1, SSBP1, PIK3IP1, SESTD1, ADSS2, INTS10, VPS35, ST3GAL6, ACO2, SF3A3, GJA1, ERAP2, TUBA4A, RNASEK, HSPE1,
NAB1, CTDSPL, SLITRK4, TSPAN1, SYTL1, CAPN13, POLA1, UCHL5, SNCG, UBE2H, CCNA2, ARHGAP18, PDHA1, CFH, MID1IP1, IKBKB, AMTN, ABRACL, MTMR6, SDHA, MRPL24, MRRF, RAI14, ITM2B, RAB29,
LRP8, CTSL, TGFBR3, MNAT1, YARS1, FAM107B, CDKN2C, UXT, ZNF502, TFDP1, GPT2, SHC3, TMED7, SORT1, OSER1, CLU, PIR, DR1, RNASE7, COL6A3, CROT, SNAP29, MYO5C, NAA20, C1R,
CEMIP2, DBNDD2, SLC48A1, GSR, C8orf33, TMPRSS11A, MEIS2, RPL11, NBR1, DPM1, NDUFS1, RABGGTB, BCAR3, ABI3, RPL5, ANO1, KIAA1191, ITGBL1, SLC44A2, MTURN, MPC1, CT83, CD99, FLII, UBA6,
GINS3, BRIP1, MRPL9, DUSP6, CSDE1, ARG2, UBXN8, NDRG3, NDE1, PPP6C, GHITM, SLC7A11, APOBEC3G, OGFOD1, MTSS1, PCMTD2, TSPAN3, RPRD1B, ACSL5, TCIM, SCML1, SEMA5A, CES2, RPS6KA5, MTBP,
PRDX5, NOP16, DHRS3, EIF3D, KAT6A, NOAZFP, MAP4K4, B3GALNT1, PCGF5, GDI2, RPL21, SETD7, OSBPL6, NT5C3A, SLC36A1, ADAM9, BPIFC, SAP18, DPYSL2, TTC38, EIF2D, TIMM23, PRKCH, C1QBP, PRTFDC1,
LITAF, HSD17B2, SUCLA2, GNG11, PCDH11X, PACSIN3, LYPD2, HOXA9, MCPH1, YBX1, EMP1, N4BP2L2, FOXQ1, PTGR1, CHCHD10, GAB2, SARAF, MEOX2, NELFCD, COL4A5, PDE4B, SLC47A1, ALS2CL, CYB5R3, RPL9,
UQCC1, COG3, PTTG1, CDH11, CAVIN2, DHX35, ADIPOR1, MRPL57, PDLIM1, IFIT1, ATP5MC3, FXYD5, TRAP1, XPC, ASH2L, ZRSR2, LATS2, ZNF488, PNKD, FDPS, IL13RA2, NNMT, SYPL1, PDE4D, LGR4,
GNAQ, COX4I1, RHOBTB1, OSBPL3, PSMB7, RANBP1, CHMP7, HHEX, AP1S2
